Organism: Homo sapiens
Source: CM4AI KOLF21J CRISPRi Gene Perturbation Atlas, Harmonizome

Up-regulated genes (318):
LIF, PDGFRL, FLT1, HSD17B3, PIN4, PLA2G4B, CDC42EP5, GRK7, NICOL1, ACP2, AKAP10, BLOC1S2, BEST2, KCTD4, SGSM1, ZNF777, BTNL3, WAS, SLC16A6, MGAM, FAM162B, INHBA, AQP6, NFE2, CHRM5,
KRT222, SLC12A1, TESK1, HMGCS2, EBF3, VPS18, PRRT1, GPR82, PRB4, OTOA, H4C9, CLEC20A, ABCA5, CARD9, OSTN, PATL2, B3GALT5, LOXL3, ADAMTSL4, ZNF658, C19orf73, DPF3, C7orf78, SPATS1, HNF4A,
HSD3B7, NPAS4, BORCS6, DLC1, LMNTD2, PPARG, ITGA8, CLEC18A, FPR1, PCDHB4, HPS6, HECW1, LBHD1, XTBD1, HES3, SLC3A1, UNC5D, PKD1L1, EFHC2, FAM78A, MUC5B, MUC1, KBTBD3, SYTL5, MTCH2,
SLC35C1, ACE, ZNF708, BATF3, CAMK1, ST8SIA5, ANKRD31, CTHRC1, PLG, SMCO3, SMIM35, ZNF468, RASGEF1C, TIGD6, CARMIL3, CKMT2, TEKT3, ZNF750, OR56B1, UBXN10, ALDH3A1, ICOSLG, FCN3, ABHD18, GDA,
ANKRD35, C4orf17, ARMCX4, SDR42E2, CEACAM19, REEP4, ZNF630, CYP2C8, TNFRSF10D, OTP, S100A1, LEPR, SAPCD2, SLC35G5, MADCAM1, H4C11, ADGRB2, LYPLA1, OPRM1, GCSH, CCDC83, COX4I1, CD19, CBFA2T3, ERMARD,
IQSEC3, WNT4, CFAP184, TPH2, CCDC38, MAK, BRF2, ACHE, PRKD2, MAP3K6, SEMA3G, ANXA9, SIK2, NFKB2, LMO2, MYO1C, PIK3IP1, TAB2, POU3F3, SBK2, CFAP221, ZSCAN22, ZNF576, COLEC10, SLC17A7,
SPNS3, AKR1C3, BFSP2, PGF, RGS19, SEC61A2, ETNPPL, DMRTB1, PAOX, HLA-DMA, TNFRSF18, GOLGA7B, MFF, EOLA1, ANKRD11, TEX53, STAC2, TGFB3, GAL3ST2, CLIC5, ACP3, FAM3D, CDR2, FAM117B, ADORA2A,
KCTD19, GC, ALX3, ODAD4, RBMX2, LINGO3, DRAM2, TMPRSS9, MIXL1, FOXP2, ADAM33, DHPS, ARHGAP22, DNAJC27, SLITRK3, DPEP1, ZNF174, DIRAS1, SMIM43, THAP10, POPDC1, PRH1-TAS2R14, TTLL11, THRSP, PCDHB10,
TWNK, KATNIP, SLITRK4, MCTS2, COL6A6, SYCP3, DKK4, MOCS3, CADM3, PP2D1, ANKRD27, MELTF, NRIP3, H2BC18, HRH3, ABCB5, TTLL9, LIN54, SLC17A5, AMER2, SYN3, KITLG, SEPHS1, GCKR, SLC39A5,
LOC122539214, CENPF, VPS37D, TSPAN10, LYPD3, XDH, GPR83, TAF13, WHRN, SCN2A, TMEM121, SNX22, ZNF275, NCOA2, ZCWPW2, C3orf80, CNTFR, TOP2B, TRPA1, F7, APBA3, DPYS, EMP1, ACSM6, GNMT,
TEP1, CSGALNACT1, B3GALT2, CD6, ZNF142, STXBP1, SNAPC1, IDI2, EDAR, SPMIP9, SPOCD1, KCNE4, XBP1, C22orf15, TRMT5, MTSS1, EXOC3L4, CYP11A1, TMEM88, ZNF816, GABRB1, VSTM5, SLC24A5, HGH1, VEGFA,
CDC42EP1, ADPRHL1, GARIN1B, GHRL, CREB3, ACOT12, PON3, ZNF688, TACSTD2, MAB21L1, CD101, UHMK1, CCNB1, TLCD3A, ADAM32, IGSF10, KCNE5, ACADL, SFN, DENND6B, TMOD1, MLIP, ZNF221, HAP1, TMEM191C,
TMEM170B, PLK3, CHCT1, GUCY2F, ABCB7, ALX1, UGT2A1, ZNF17, CAND1, NIN, ARG1, S100A2, EFNA3, HPCAL4, SLC37A4, IGSF23, AP5S1, RAD9A

Silenced gene: TSEN15
